Set: LJP009 PC3 24H-KI20227-1.11
Species: Homo sapiens
Database: Enrichr library LINCS L1000 Chem Pert
Set type: genes differentially expressed after treatment with a drug or compound
Resource: https://clue.io/

Up-regulated or higher (42):
AZGP1, BHLHE41, CA12, CD14, CD24, CEACAM5, CHI3L2, CP, CRYAB, CX3CR1, CXCL14, DIXDC1, FABP7, FARP1, FMO2, ICAM2, IGF1R, IGFBP5, IGLL1, IL27RA, KRT15, KRT17, KRT5, KRT6A, KRT6B,
KYNU, LOC100505650, MAGI2, MLF1, PLBD1, PPFIBP2, PTPN6, RBBP8, SGK1, TMEM45A, TNFAIP6, TRIB2, TSPAN31, TUBB2A, TUBB2B, VDAC1, VNN1

Down-regulated or lower (17):
- KRT8 (keratin 8)
- CPA3 (carboxypeptidase A3)
- F3 (coagulation factor III, tissue factor)
- GBP2 (guanylate binding protein 2)
- NRIP1 (nuclear receptor interacting protein 1)
- RPS11 (ribosomal protein S11)
- DDX17 (DEAD-box helicase 17)
- RPL38 (ribosomal protein L38)
- IL1R1 (interleukin 1 receptor type 1)
- TENT5A (terminal nucleotidyltransferase 5A)
- DACH1 (dachshund family transcription factor 1)
- KAT2B (lysine acetyltransferase 2B)
- ALCAM (activated leukocyte cell adhesion molecule)
- TTR (transthyretin)
- SLC5A6 (solute carrier family 5 member 6)
- EPHA3 (EPH receptor A3)
- SIK1 (salt inducible kinase 1)
